Gene list: SIGIRR
Species: Homo sapiens
Database: Harmonizome dataset LINCS L1000 CMAP CRISPR Knockout Consensus Signatures
Description: single immunoglobulin and toll-interleukin 1 receptor (TIR) domain.  (NCBI Entrez Gene Database, 59307)
Link: https://ncbi.nlm.nih.gov/gene/59307
Set type: gene perturbation
Association: gene-gene associations by differential expression of gene A following perturbation of gene B
Measurement: gene expression by L1000 assay

Increased expression (250):
CASP10, SIRT3, IGFBP5, PRKAR2B, MMP1, XIC, FCGBP, TMEM158, REG1A, DUOX2, ARG2, CHEK2, DNMT3A, ASS1, PLA2G2A, SERPINF1, OLFM4, COLEC12, REG3A, TFPI2, CDKN2C, MMP3, TMT1A, REG1B, CTSK,
IDO1, LPAR6, JCHAIN, CAV1, CLCA1, DEFA5, MMP12, H1-2, SPON2, ALDH1A2, LAMB1, FABP1, SCN3A, SLC6A8, SNCA, SERPINA3, TIMM22, NUDT11, ID1, CDC20, PCK1, C3, PDZK1IP1, SI, CEACAM7,
MMD, HIC2, GAL, FN1, BEX4, H1-10, MDK, COL6A2, COL1A2, LAMA4, GYG2, AEBP1, LEF1, POLG2, POU2AF1, DLK1, PTK2, CHKB, APOB, TSPAN7, GPA33, PDLIM4, VTCN1, CARMIL1, CIDEC,
FAM13A, CCNB1, ANGPTL2, NARF, SNHG14, TAL1, MUC2, ISYNA1, PFKM, PRKCA, DMBT1, ST6GALNAC5, LTA4H, COMP, CLEC2B, GMPR, GSDMB, HBZ, PTP4A3, PPP1R1A, NUDT4, IL13RA2, DEFA6, CD55, SOD2,
TMSB15A, CD40, CILP, CFI, SST, CDH3, HOXD1, NES, PTTG1, MALL, PRUNE2, MAOA, NBL1, SALL2, CAMK2N1, MMP11, HK2, SPINK4, PITPNC1, MRPS16, ZG16, MXRA5, ST6GAL1, GPNMB, RBFOX2,
CD46, PDPN, GPRASP1, ANKS1B, NELL2, LOX, TPST2, ANPEP, LAMC1, LYZ, CPE, VWA5A, GSPT2, GABRE, MRTFB, NID2, NVL, SLC26A3, TBC1D16, FAM117A, EPHX2, GARS1, PROM1, FABP6, JAM3,
MT1G, FBLN1, ADCY1, COL10A1, NMU, LDOC1, DEPP1, MEIS2, PRKCI, ARMCX2, DCHS1, SNX10, KRT19, CAMK1, RNF144A, L1TD1, COL6A3, PLEKHM1, TBX3, TRIB2, TSPAN12, MZB1, ZNF423, GBP2, PEG3,
GCG, KCNS3, SLC7A8, ASRGL1, MT1E, ZEB1, SMYD3, REXO2, CLGN, NMB, CSGALNACT1, MEP1A, TMEM135, ADAMDEC1, C14orf132, COG5, VEGFA, PDGFD, FBP1, DNAJA3, MMP10, CDKN1C, IGFBP1, ID3, MEX3D,
LIN28A, PDE9A, WARS1, SLC24A3, ARHGEF18, NID1, MGP, PRKCB, SCPEP1, CD9, MMP13, CCK, GPC3, MMP9, ADM, SKP2, WT1, NLRP2, ANGPT2, TMEM164, EHD2, TNFRSF17, PDGFRL, CAPG, PLTP,
RIPK4, POSTN, C1QTNF3, SERPINB9, CDKN2A, GRB7, HMMR, DHRS11, ZNF532, FRZB, PLIN1, CD38, SFRP1, CBX7, ESPL1, FSD1, CORO2A, IFNGR2, LYPD1, PLCXD1, CRYBG1, ALPK3, GALC, PLIN2, NUP107

Decreased expression (250):
S100P, CASP2, IFI27, IFI6, ALCAM, IFI44L, TACSTD2, IFIT1, RPS4Y1, ISG15, PUF60, MX1, FGFR1, ARG1, KRT14, CSTA, CXCL12, TCN1, CALML5, KRT23, NEBL, FABP7, MBD1, SPATS2L, GRIA2,
IDE, DEFB1, HBB, DKK1, HNRNPL, CST7, ACSL1, TM9SF3, TYRP1, IFI44, MAP7, CLU, SOX9, PDZK1, DSP, GATM, ANO10, LTF, HERC6, KLF6, CRIP1, FOXC1, LORICRIN, AQP3, TENT5A,
KCNE4, IRF9, CST3, PHLDA1, KLK6, KLK7, PPM1H, PLEKHB1, EREG, SLC27A2, PIK3R1, TFF3, CRK, MFAP3L, HSPB8, GLOD4, TNS3, C21orf91, SNAP25, SLC39A6, IFIT5, RGS1, AUTS2, GPM6A, HOPX,
BDNF, CCL19, OAS3, IFIT3, TGFBR2, PIEZO2, PEBP1, GRB14, MAMLD1, KCNJ15, DDX60, HAL, NUTF2, KRT2, TNFRSF10B, SS18, TARP, EGR1, BCAS1, ELANE, LCE2B, CTSG, FCER1A, RNASE2, ETNPPL,
COBL, OAS2, MPO, RNASE3, STK10, MARCKS, ALDH3B1, ANK3, C7, ZNF430, ITPRID2, SH3BP4, PLPP2, PERP, PHF11, NRBF2, TXN, CALB1, CYP2B6, DCBLD2, KRT10, STAT1, SLC1A1, CXCL2, DYNC1H1,
DSC1, PTPRN2, PTER, TRIM16, TPPP3, S100A2, PFKP, PDLIM2, FGF13, ELF5, CST1, NDRG2, HMGCS2, CDKN1A, OAS1, EXPH5, NCALD, KLF5, PLSCR1, KLK11, SHOC2, PAQR6, AZGP1, ADO, SKAP1,
EIF2S3, RAB32, ANXA6, FLRT3, DSG1, NQO1, SERPINB2, DDAH1, NR1D2, RCAN1, EEF1D, FYN, FAM107A, PTGES, LEPROTL1, IL18, GTF2I, TRIM22, SSR3, ALDH18A1, SLC12A2, CYFIP2, MTCL1, ALOX5AP, CBFB,
CH25H, UGT2B28, FOSL2, ARHGEF12, IGFBP4, S100A11, SCAMP1, BMPR1A, CRYAB, RASSF2, SCARB2, CXADR, REEP5, DUSP10, APOLD1, RPL36, STK17B, YWHAB, CST6, ALDH3A1, POPDC3, TARBP1, DHRS2, UGCG, SCEL,
EGR3, ZIC1, BMI1, SARAF, GSS, TNFAIP3, PREPL, AOX1, SYNJ2, MNDA, SP110, PSMB8, ADAM8, RPS27L, CTTN, CXCR4, EXOC5, IL6ST, CDC42SE1, CCN2, SEPTIN4, RRAGD, PIP4K2A, EGR2, TNIP1,
KRT1, PRRC1, KLK8, SNRK, GAB2, CSRP2, FAS, ZBTB38, LMCD1, MS4A3, OSBPL1A, PCBP4, ZMAT3, PDZD8, ENPP4, COX7B, ACAA1, NR2F2, GPR137B, SP100, MYOF, PITX3, PIP, AZU1, TAF1D
